Organism: Homo sapiens
Source: Enrichr library L1000 Kinase and GPCR Perturbations
Set type: genes differentially expressed after knockdown, knockout, mutation or overexpression of the named gene
Resource: https://clue.io/

Up-regulated or higher (300):
AANAT, ABHD18, ADCY1, ADM2, AGRP, AIFM1, AJAP1, ANKRD17, ANKRD55, AP5M1, AP5Z1, APOO, ARHGEF2, ARMH3, ASCL3, ATP10A, BCAN, BCAP29, BCAT2, BCKDHA, BRINP2, C1QBP, CA5B, CACNA1B, CADM1,
CALML3, CANT1, CASP9, CBX8, CCT6A, CD300C, CDC23, CDC40, CDKL5, CEACAM3, CEACAM4, CETN1, CFAP410, CISH, CLOCK, CNTN2, COG5, COQ7, COX6B1, CPLANE2, CPT2, CRHR2, CST8, CYCS, CYRIB,
DAZAP1, DCLRE1A, DCT, DDX31, DHFR, DKFZP547G183, DOCK1, DPH5, DSTNP2, DUS2, EAPP, ECHDC3, EFR3B, EIF3I, ELL, ELP6, ENOPH1, EPB41L5, EPHA3, EVL, EXOC7, FAAP24, FAM174B, FAM20B, FARP2,
FARS2, FARSA, FGF8, FRG1, FZR1, GABRB2, GAPDH, GAS6, GAS8-AS1, GBF1, GBX1, GDF9, GEMIN2, GHITM, GJC2, GJD2, GPR75, GRM4, GRPR, HDAC11, HECW1, HFE, HGC6.3, HHAT, HLA-DOA,
HMGCL, HNRNPH1, HNRNPU, HPR, HPS6, HSPA4, IFNA17, IL1RAPL1, IL22, IL25, INE1, KCNJ1, KCNJ13, KHSRP, KIAA0485, KIR2DL1, KLHL28, KLHL35, LAG3, LAMA1, LARGE1, LARS2, LGALS13, LGALS9, LHCGR,
LIMK1, LIN28A, LOC100131532, LOC100272228, LONP2, LRRC31, LRRC40, LTN1, MAK, MAP2K5, MAPKAPK5-AS1, MBD4, MCCC2, MDN1, MGC2752, MKRN3, MMP11, MNMIP1, MOB4, MPC2, MRM1, MRPL24, MRPS12, MRPS18B, MRPS30,
MTCH2, MTREX, MUS81, MVK, MXD3, MYO15A, MYOD1, MZF1, NCALD, NCAPH2, NDOR1, NDUFA5, NDUFAB1, NDUFAF4, NEDD4L, NEUROG1, NKX3-2, NMUR1, NOP14, NR0B2, NTRK3, NUBPL, NUCB2, OSBPL1A, P4HB,
PAIP1, PAQR3, PCBD1, PDHA1, PEX11A, PGK1, PHLDB1, PIK3C2A, PKDREJ, PKNOX2, PLAAT2, PNRC1, POLR2H, POP1, PPID, PPP2R1B, PPP6C, PPT2, PRMT7, PRPF31, PRR14L, PSMC6, RAB11FIP1, RAB2A, RARB,
RCVRN, RGS10, RIMS1, RNF167, RPA4, RPL13, RPL24, RPL32, RPL37, RPL41, RPL9, RPS13, RPS16, RPS19, RPS23, RPS24, RPS25, RPS29, RPS3A, RPS4X, RRN3P1, RUVBL2, RYR2, SCCPDH, SCD5,
SDHD, SEMA3G, SEMA6D, SEZ6L, SGK1, SH2D1A, SHPK, SHTN1, SIGLEC7, SLC22A2, SLC38A10, SLC39A6, SLC46A3, SLC4A5, SLC6A7, SLC8B1, SMAD5, SNRPA, SNX29, SOX3, SP100, SP140L, SPP1, SSTR2, ST13,
ST8SIA5, STAMBP, STX1A, SUB1, SYF2, SYT12, SYT2, TAF1, TBKBP1, TCAF1, TEDC2, TEX13B, TMEM14B, TMEM238L, TOR1B, TPSG1, TRAPPC6A, TTC38, TTI2, TTLL5, TUB, TULP1, TULP2, TVP23B, TWF1,
TYRP1, UCHL5, VSTM4, WDR76, WNT2B, WRN, WSCD2, YIF1A, YY2, ZBP1, ZBTB22, ZC3H7A, ZC3H7B, ZCWPW1, ZIC3, ZNF134, ZNF280A, ZNF451, ZNF551, ZNF552, ZNF586, ZNF587, ZNF75D, ZNF787, ZSCAN32

Down-regulated or lower (300):
ABI1, ADAM29, ADAMTS20, ADGB, AKAP5, AKR7A3, AMT, ANKRD12, ANKRD34C, AOC2, AP2B1, AP4E1, APLNR, ARAP3, AREL1, ARHGAP24, ARHGEF12, ARID4B, ASIP, ASXL1, ATAD2B, ATXN3L, AVL9, BAG5, BAIAP2L2,
BCL11A, BRD4, BRINP3, BTN2A1, C1orf159, C1orf35, CAD, CADM4, CCDC93, CCL16, CD38, CDH1, CDH20, CDKN2A, CFAP43, CHAC1, CHD5, CHML, CHRNB4, CLCA3P, CLDN9, CNTRL, CRYBA1, CSTF2, CTAGE1,
CTDNEP1, CTNNA2, CTSV, CYLC2, CYP3A43, DDX19A, DERL1, DGKE, DHPS, DIAPH3, DMC1, DMWD, DOCK5, DOK4, DSN1, DUOX1, EFCAB14, EFNA5, EIF5, EMILIN1, ENDOU, ERCC1, ERGIC3, ERVMER34-1, ESF1,
FABP2, FAM135A, FLJ13224, FOXN3, FSCN2, FTL, GARNL3, GARRE1, GCM2, GK, GLP2R, GNG13, GNGT1, GNRHR, GPR135, GVINP1, H2AC16, H4C6, HABP4, HAND1, HIVEP1, HNF1B, HSD17B3, HTR1D, HTR3B,
HYDIN, ICAM1, IDI2-AS1, IFNA1, IFNA5, IFT122, IGH, IL12B, IL36G, IL5, INHBB, INSRR, IQGAP1, IST1, ITGA2B, ITGB5, ITPKC, KCNV2, KDM4D, KIF1C, KIF24, KIN, KIR3DX1, KLHL7, KLRD1,
KNL1, KPNA3, KRT36, KRT84, KRTAP4-7, LARP4B, LILRB2, LINC00837, LMO7, LNPEP, LOC100127886, LOC51145, LORICRIN, LYPLA2, LYPLA2P1, MAGEB3, MAGEB4, MAP7D3, MAPRE3, MCM4, MCOLN3, MEA1, MGAT5, MGC4859, MIA2,
MICALL1, MIS18A, MLYCD, MMP20, MOS, MPRIP, MSH4, MST1, MTHFR, MTHFS, MTSS1, MXD1, MYL3, N4BP2L1, NCLN, NFKB1, NFKB2, NIN, NMRK2, NRDE2, NSD3, NSUN7, NT5C, NTAN1, NUFIP1,
NUS1P3, OPRM1, OR1E1, OR1G1, OR3A1, OR5I1, OR7E87P, OSGIN2, OTULINL, PACS2, PADI4, PAK1, PAPOLB, PAWR, PCDHGA10, PCYT2, PGBD5, PHF24, PI3, PIN1P1, PIWIL1, PKD2L2, PLPPR3, PMCHL1, PNLIPRP1,
PNMA2, PNOC, POU3F1, POU6F1, PPARD, PPP2CB, PPP3CB, PRDM1, PRDM13, PRDM8, PRDM9, PRKN, PRND, PRO2012, PROSER1, PRPS1L1, PSD4, PSMB8, PSMB9, PTH, PTOV1, PVR, PYGO1, RANBP9, RARS2,
RAVER2, RBMS2, RBMXL2, RFPL1, RGS2, RHCG, RIF1, RNASEH2A, RND3, RNF2, RNF32, RPIA, RPL7, RRP1, RTN4, SBSPON, SCNN1D, SENP3, SENP5, SEPTIN2, SERPINA4, SH2D3A, SLC28A2, SLC4A1AP, SLC5A1,
SLC7A1, SMAD3, SMARCAL1, SMG9, SMPD1, SMURF1, SMURF2, SOX1, SP3P, SP4, SPATA6L, SPINT3, SPO11, SQSTM1, SSR1, STAMBPL1, STIM1, STK3, SUMO2, SYCP1, TAF7L, TAS2R7, TBX4, TEX12, TEX30,
TGDS, TIMM23, TMEM109, TMLHE, TONSL, TOP3A, TRAF1, TRAM2, TSBP1, TTTY2, TUBA3C, ULK4, USP14, WAC, ZBTB6, ZDHHC3, ZFR2, ZFTRAF1, ZNF200, ZNF234, ZNF324B, ZNF334, ZNF549, ZNF654, ZNF674

Gene set: TAAR1 knockdown 96h MCF7
